# Beta-Estradiol 3-Benzoate-25 mg/kg in Corn Oil-Rat-Liver-5d

Organism: Rattus norvegicus
Source: Enrichr library DrugMatrix
Set type: genes differentially expressed in rat or human cells and tissues after a compound
Resource: https://ntp.niehs.nih.gov/drugmatrix/

Up-regulated or higher (291):
Rpl29, Gabarap, Nop9, Txndc12, Rpl6, Herpud1, Rps5, Tmed9, Plpp3, Cope, Atp5mc2, Lmbrd1, Med25, Ephx1, Cfi, Son, Copz2, Akr7a3, Cpa1, Prps1, Selenow, Nqo1, Havcr1, Ybx3, Eef1g,
Uqcrh, Bckdk, Vegfa, Bri3, Clu, Mmp15, Prelid1, Slc40a1, Mfsd2a, Ppp2r1b, Nme2, Nomo1, Npm1, Tat, Rab6a, Apoa2, Abhd2, Klkb1, Hspe1, Cyp3a23-3a1, Tbca, Cdo1, Dynll2, Lamp1, Kdelr1,
Use1, Smad5, Mrfap1, Dpp4, Slc25a10, Pnpla2, Abcb11, Vkorc1, Ifrd1, Ccdc47, Agt, Osbpl9, Armc10, Serpina3m, Slc25a30, Fabp2, Nit1, Psmc1, Rps20, Hmgn1, Pcbp1, Ankrd13c, Rpl10, Slc25a25, Srm,
Pon1, Tagln2, Sult2a1, Cp, Rpsa, Nop53, Cyp2c6, Sft2d2, Hspb8, Rps6, Arl2bp, Enc1, Tmem248, Prlr, Id1, Adtrp, Sds, Hprt1, Osgin1, Mgmt, Tnfrsf9, Slc25a3, Adgre5, Lifr, Snw1,
Cxcl10, Ppa1, Gstt3, Pgam1, Cited4, Pgls, Puf60, Stap2, Sdcbp, Tmed10, Uso1, Selenbp1, Lmcd1, Itpa, Dnpep, Fkbp1a, Abhd17c, Cyp7a1, Eif4a1, Rps8, Ace, Tgm2, Hsd17b2, Cd63, Tsku,
Phlda3, Akr1b15, Eef1b2, Acta2, Ubald1, Rpl10a, Arfgap3, Fah, Ccs, Gstm1, Hspa5, Sparc, Eef2, Ets2, Anxa5, Tpsb2, Fetub, Akr1c14, Atp6ap2, Nupr1, Cd36, Rps10, Lsr, Tmed7, Pdlim1,
Cbs, Rarb, C10h5orf15, Tars1, Msmo1, Myh9, Bzw1, Copa, Sert1, Depp1, Ap2m1, Ccn3, Rab11a, Lurap1l, Tgoln2, Fem1b, Cdc50b, Pck1, Tmem98, Pacc1, Insig2, Acy1, Rpl39, Fth1, Rpl32,
Nr0b2, Rbp1, Stradb, Creg1, Mgst1, Isyna1, Dab2ip, Serpina3n, Sypl1, Orm1, Pdia3, Prdx4, RGD1564906, Tcp1, Lcat, Rps3a, Wbp2, Igfbp2, Dusp3, Pfkl, Tpt1, RGD1561181, Klf9, Echs1, Fkbp11,
Itih3, Pawr, Ncln, Cdc42, Slc20a1, Lyve1, Rpl12, C17h6orf62-ps1, Rab29, Glmp, Ranbp1, Wsb2, Etfb, Fam98a, Plin3, Trappc13, Hsd17b6, Pon2, Lypla2, Cfl1, Serping1, Rin2, Tmed2, Apoe, Oxa1l,
Btg2, Net1, Ibsp, Cops9, Atp5pb, Hal, Reep6, Hp, Rheb, RGD1563521, Psma6, Sptbn1, Chac1, Rack1, C1qbp, Tmem150a, Tram1, Id2, Slc38a2, Calm2, Serpina3c, Alcam, Gdi2, Mvk, Nudt4,
Rps15, Ldlr, Cnn3, P4hb, Mrpl4, Dgat2, Acsl4, Tnfrsf12a, Cyp3a9, Akr1a1, Cyp2c22, Klf6, Secisbp2l, Itih4, Cldn3, Azgp1, Asgr2, Selenof, Ube2b, Eif2s2, Arrdc2, Hnrnpk, Asgr1, Cth, Kdelr2,
Slc3a2, Tceal9, Olig1, Fcgrt, Rps19, Mst1, Cyb561, Cdv3l1, Cavin3, Irak1, Slc5a1, Apoa1, Retreg1, Rpl23, Alb, Yars1

Down-regulated or lower (309):
Aadac Abcc6 Acaa1b Acaa2 Acadl Acadm Acat1 Acly Acox1 Acox2 Acsl1 Acss2 Adh1c Adhfe1 Adi1 Adora3 Agpat2 Ahcy Aif1 Akr1d1 Alad Alas2 Aldh3a2 Amacr Anapc11
Ang Apcs Apoa5 Apoc1 Arf4 Atp5f1a Atp5f1c Atp5mc3 Avpr1a Baat Babam2 Bcas2 Bckdhb Bkgd Bola1 Bsg C13h1orf115 C18h18orf32 C1qa C1qb C1qc C2 C3 C4bpa C4bpb
C9 Ca3 Ccl6 Cd302 Cdc50a Cela1 Ces1c Ciao2a Cideb Cisd1 Clec4f Clpx Cmbl Comt Cox18 Cox7a2l Cox7b Cpb2 Cpq Crot Csad Ctla2a Cul3 Cxcl1 Cyp17a1
Cyp1a2 Cyp2a2 Cyp2c11 Cyp2e1 Cyp2j3 Cyp3a18 Cyp4f6 Cyp51 Decr1 Dhrs3 Dhtkd1 Dnajc3 Uox Dpyd Dpys Ebp Echdc1 Echdc2 Ehhadh Ei24 Emc3 Enpp2 Ephx2 Erlin1 Ethe1
F5 Fabp1 Fabp7 Fads1 Fads2 Fasn Fbxo9 Fcna Fgb Fh Fmo1 Fmo3 Ftcd Fuca1 G0s2 Galnt11 Gamt Gbe1 Gc Gchfr Gck Gckr Gjb1 Gk Gls2
Glul Glyatl2 Gnmt Grhpr Grpel1 Gsta3 Gucy1b2 Gys2 Hacl1 Hadh Hadhb Hao2 Hmga2 Hrg Hsbp1 HSD3B Hsd3b7 Hspa8 Icam1 Idi1 Igfbp3 Il1rap Il33 Immt Khk
Pnp Kmo Kynu Lamtor2 Ldha Ldhal1 Lipc LOC120101643 Lrp1 Maob Map2k5 Mat1a Mbl1 Mcee Mdh2 Me1 Mgat1 Mif Mpc1 Mrpl15 Mrpl41 Mrps23 Mrps33 Mrps35 Msrb1
Mtarc1 Mtarc2 Mtch2 Mvd Myo1b Naxd Ndufa5 Ndufb11 Ndufb8 Ndufs7 Nipsnap1 Nit2 Nlgn2 Nlrp6 Npc2 Nr1h3 Nr1h4 Nr1i2 Nrep Nsdhl Nt5e Otc Pabir1 Pah Pbld1
Pccb Pdk1 Pecr Pemt Pex5 Pgrmc1 Pgrmc2 Pigr Plbd1 Plekhb1 Plg Pmvk Polg2 Ppcs Ppp1r3c Prdx1 Prg2 Prkd3 Proc Prodh1 Prodh2 Prph Psma4 Psma5 Psmb3
Psmb7 Psme1 Ptgis Pxmp2 Qprt Rab17 Rab38 Rarres2 Rcl1 Rdh11 Rdh16 Retsat RGD1565157 RGD1565889 Rida Rnase4 Rnls Rpp14 S100a9 Sar1b Sc5d Scarb1 Scp2 Sdc2 Sdhd
Selenop Sephs2 Serf2 Serpina10 Serpind1 Sigmar1 Slc10a1 Slc16a1 Slc19a2 Slc22a7 Slc27a2 Slc2a2 Slc37a4 Slc66a2 Slco1a1 Slco2b1 Smim14 Sod1 Spp2 Sqor Srd5a1 Stat2 Stat3 Stmp1 Suclg1
Sult1a1 SULT1C1 Sult1e1 Timm10 Tm4sf4 Tmcc2 Tmem126a Tmem14c Tmem176a Tmem205 Tmem256 Tmem53 Tmem97 Tsc22d1 Tspan12 Tspan31 Tst Tubb4b Txn1 Txndc15 Txnip Tyrobp Ube2l6 Ugdh UGT1A6
Upb1 Uqcc2 Urah Vdac2 Vps29 Vtn Wdr18 Wfdc2 Yipf1
